Organism: Homo sapiens
Source: Enrichr library LINCS L1000 Chem Pert
Set type: genes differentially expressed after treatment with a drug or compound
Resource: https://clue.io/

Up-regulated or higher (114):
- A2M (alpha-2-macroglobulin)
- ACKR1 (atypical chemokine receptor 1 (Duffy blood group))
- ACOT7 (acyl-CoA thioesterase 7)
- ACTA2 (actin alpha 2, smooth muscle)
- ADH1B (alcohol dehydrogenase 1B (class I), beta polypeptide)
- ADIRF (adipogenesis regulatory factor)
- AGA (aspartylglucosaminidase)
- AHCY (adenosylhomocysteinase)
- AQP1 (aquaporin 1 (Colton blood group))
- ATF3 (activating transcription factor 3)
- ATP6V0B (ATPase H+ transporting V0 subunit b)
- BACE2 (beta-secretase 2)
- BBLN (bublin coiled coil protein)
- BSG (basigin (Ok blood group))
- CAV1 (caveolin 1)
- CD320 (CD320 molecule)
- CD36 (CD36 molecule (CD36 blood group))
- CD3D (CD3 delta subunit of T-cell receptor complex)
- CDH1 (cadherin 1)
- CEBPA (CCAAT enhancer binding protein alpha)
- CES1 (carboxylesterase 1)
- CETN2 (centrin 2)
- CFD (complement factor D)
- CFH (complement factor H)
- CFI (complement factor I)
- CLU (clusterin)
- COL5A2 (collagen type V alpha 2 chain)
- CSTA (cystatin A)
- CTSZ (cathepsin Z)
- CXCL13 (C-X-C motif chemokine ligand 13)
- CYB5A (cytochrome b5 type A)
- DHCR24 (24-dehydrocholesterol reductase)
- EGFL6 (EGF like domain multiple 6)
- EGR1 (early growth response 1)
- EGR2 (early growth response 2)
- ENPP2 (ectonucleotide pyrophosphatase/phosphodiesterase 2)
- ENTPD1 (ectonucleoside triphosphate diphosphohydrolase 1)
- FABP4 (fatty acid binding protein 4)
- FBLN1 (fibulin 1)
- FGFR3 (fibroblast growth factor receptor 3)
- FMO2 (flavin containing dimethylaniline monoxygenase 2)
- G0S2 (G0/G1 switch 2)
- GFOD1 (Gfo/Idh/MocA-like oxidoreductase domain containing 1)
- GPNMB (glycoprotein nmb)
- GPR137B (G protein-coupled receptor 137B)
- GUCY1B1 (guanylate cyclase 1 soluble subunit beta 1)
- GUK1 (guanylate kinase 1)
- HCAR3 (hydroxycarboxylic acid receptor 3)
- HLA-DPA1 (major histocompatibility complex, class II, DP alpha 1)
- HLA-DPB1 (major histocompatibility complex, class II, DP beta 1)
- HLA-DQA1 (major histocompatibility complex, class II, DQ alpha 1)
- HLA-DRA (major histocompatibility complex, class II, DR alpha)
- ID4 (inhibitor of DNA binding 4)
- IFITM1 (interferon induced transmembrane protein 1)
- IGFBP2 (insulin like growth factor binding protein 2)
- IGFBP3 (insulin like growth factor binding protein 3)
- IL1R1 (interleukin 1 receptor type 1)
- ITM2A (integral membrane protein 2A)
- KCNMA1 (potassium calcium-activated channel subfamily M alpha 1)
- LAMP3 (lysosome associated membrane protein 3)
- LDB2 (LIM domain binding 2)
- LGMN (legumain)
- LTBP1 (latent transforming growth factor beta binding protein 1)
- LYZ (lysozyme)
- MAGEA3 (MAGE family member A3)
- MDFIC (MyoD family inhibitor domain containing)
- ME1 (malic enzyme 1)
- MMP1 (matrix metallopeptidase 1)
- MMP19 (matrix metallopeptidase 19)
- NEFL (neurofilament light chain)
- NOTCH3 (notch receptor 3)
- NPTX2 (neuronal pentraxin 2)
- NTS (neurotensin)
- NUCB1 (nucleobindin 1)
- OLFML3 (olfactomedin like 3)
- PALLD (palladin, cytoskeletal associated protein)
- PCDH17 (protocadherin 17)
- PLIN1 (perilipin 1)
- PLS3 (plastin 3)
- PLVAP (plasmalemma vesicle associated protein)
- POLR2L (RNA polymerase II, I and III subunit L)
- PROS1 (protein S)
- PTGDS (prostaglandin D2 synthase)
- PTGS1 (prostaglandin-endoperoxide synthase 1)
- RARRES2 (retinoic acid receptor responder 2)
- RBP1 (retinol binding protein 1)
- RBP4 (retinol binding protein 4)
- RGCC (regulator of cell cycle)
- RGS5 (regulator of G protein signaling 5)
- SCGB1A1 (secretoglobin family 1A member 1)
- SDC2 (syndecan 2)
- SEL1L3 (SEL1L family member 3)
- SELENBP1 (selenium binding protein 1)
- SELENOP (selenoprotein P)
- SERPINA5 (serpin family A member 5)
- SERPINF1 (serpin family F member 1)
- SERPING1 (serpin family G member 1)
- SLC39A6 (solute carrier family 39 member 6)
- SLIT2 (slit guidance ligand 2)
- SLIT3 (slit guidance ligand 3)
- SLPI (secretory leukocyte peptidase inhibitor)
- SORD (sorbitol dehydrogenase)
- SPON2 (spondin 2)
- STC1 (stanniocalcin 1)
- STK38L (serine/threonine kinase 38 like)
- SULF1 (sulfatase 1)
- THY1 (Thy-1 cell surface antigen)
- TMT1A (thiol methyltransferase 1A)
- TP53TG1 (TP53 target 1)
- TPGS2 (tubulin polyglutamylase complex subunit 2)
- TYROBP (transmembrane immune signaling adaptor TYROBP)
- VWF (von Willebrand factor)
- WNT5A (Wnt family member 5A)
- XIST (X inactive specific transcript)

Down-regulated or lower (89):
- MAVS (mitochondrial antiviral signaling protein)
- SPINK1 (serine peptidase inhibitor Kazal type 1)
- MCM3 (minichromosome maintenance complex component 3)
- APOBEC3B (apolipoprotein B mRNA editing enzyme catalytic subunit 3B)
- BAG3 (BAG cochaperone 3)
- NDC80 (NDC80 kinetochore complex component)
- WDR6 (WD repeat domain 6)
- PLK1 (polo like kinase 1)
- TRAM2 (translocation associated membrane protein 2)
- NET1 (neuroepithelial cell transforming 1)
- MPRIP (myosin phosphatase Rho interacting protein)
- ARF6 (ARF GTPase 6)
- NOTCH2 (notch receptor 2)
- YTHDF1 (YTH N6-methyladenosine RNA binding protein F1)
- MAX (MYC associated transcriptional regulator X)
- CDK7 (cyclin dependent kinase 7)
- VAPA (VAMP associated protein A)
- PCNA (proliferating cell nuclear antigen)
- JUND (JunD proto-oncogene, AP-1 transcription factor subunit)
- USP22 (ubiquitin specific peptidase 22)
- SRSF5 (serine and arginine rich splicing factor 5)
- CGRRF1 (cell growth regulator with ring finger domain 1)
- NFKBIA (NFKB inhibitor alpha)
- PPP3CA (protein phosphatase 3 catalytic subunit alpha)
- CST1 (cystatin SN)
- IRS2 (insulin receptor substrate 2)
- TIMM9 (translocase of inner mitochondrial membrane 9)
- PTP4A1 (protein tyrosine phosphatase 4A1)
- TM4SF1 (transmembrane 4 L six family member 1)
- TLR4 (toll like receptor 4)
- CCNB2 (cyclin B2)
- FEN1 (flap structure-specific endonuclease 1)
- ADRB2 (adrenoceptor beta 2)
- DUSP6 (dual specificity phosphatase 6)
- HNRNPU (heterogeneous nuclear ribonucleoprotein U)
- FOSL1 (FOS like 1, AP-1 transcription factor subunit)
- PLK2 (polo like kinase 2)
- YWHAE (tyrosine 3-monooxygenase/tryptophan 5-monooxygenase activation protein epsilon)
- TMPO (thymopoietin)
- SMAD3 (SMAD family member 3)
- TBP (TATA-box binding protein)
- SLC43A3 (solute carrier family 43 member 3)
- CCNA2 (cyclin A2)
- TXLNA (taxilin alpha)
- HSPA8 (heat shock protein family A (Hsp70) member 8)
- TUBB3 (tubulin beta 3 class III)
- UGCG (UDP-glucose ceramide glucosyltransferase)
- TOP2A (DNA topoisomerase II alpha)
- CRK (CRK proto-oncogene, adaptor protein)
- ITGA6 (integrin subunit alpha 6)
- DKK1 (dickkopf Wnt signaling pathway inhibitor 1)
- PTX3 (pentraxin 3)
- MELK (maternal embryonic leucine zipper kinase)
- WDR82 (WD repeat domain 82)
- TIPARP (TCDD inducible poly(ADP-ribose) polymerase)
- AHNAK (AHNAK nucleoprotein)
- DNMBP (dynamin binding protein)
- YBX3 (Y-box binding protein 3)
- TCN1 (transcobalamin 1)
- CDC25B (cell division cycle 25B)
- AURKA (aurora kinase A)
- JADE2 (jade family PHD finger 2)
- TNFRSF10B (TNF receptor superfamily member 10b)
- STX3 (syntaxin 3)
- ZC3H11A (zinc finger CCCH-type containing 11A)
- RNPS1 (RNA binding protein with serine rich domain 1)
- SLC16A3 (solute carrier family 16 member 3)
- PPP1CC (protein phosphatase 1 catalytic subunit gamma)
- ELOVL6 (ELOVL fatty acid elongase 6)
- PDE4B (phosphodiesterase 4B)
- VCAN (versican)
- ACSL5 (acyl-CoA synthetase long chain family member 5)
- FZD7 (frizzled class receptor 7)
- TPX2 (TPX2 microtubule nucleation factor)
- GCH1 (GTP cyclohydrolase 1)
- CEP55 (centrosomal protein 55)
- MAFF (MAF bZIP transcription factor F)
- H1-0 (H1.0 linker histone)
- LBR (lamin B receptor)
- RAE1 (ribonucleic acid export 1)
- BLCAP (BLCAP apoptosis inducing factor)
- BST2 (bone marrow stromal cell antigen 2)
- LASP1 (LIM and SH3 protein 1)
- DNAJB1 (DnaJ heat shock protein family (Hsp40) member B1)
- CALML5 (calmodulin like 5)
- NKX3-1 (NK3 homeobox 1)
- ATP1B1 (ATPase Na+/K+ transporting subunit beta 1)
- GABRP (gamma-aminobutyric acid type A receptor subunit pi)
- DUSP5 (dual specificity phosphatase 5)

Set: LJP006 MDAMB231 24H-BMS-387032-10
